# BRD-K12184916_NVP-BEZ235_HT29_24_h_0.04_um

Organism: Homo sapiens
Source: Harmonizome dataset LINCS L1000 CMAP Signatures of Differentially Expressed Genes for Small Molecules
Set type: small molecule perturbation
Association: gene-small molecule associations by differential expression of gene following small molecule perturbation
Measurement: gene expression by L1000 assay

Increased expression (170):
ALDH3B1, USP34, EPS8L2, EFNA1, KLF5, FAM50A, CDK19, BTG1, MSLN, TSC22D1, HTATIP2, TMPRSS3, DEFB1, MBNL2, TPD52L1, CIRBP, RAI2, APOD, COL9A2, SCNN1A, NPDC1, CSGALNACT1, MVP, MEIS1, GPR137B,
ANK3, CAMK2N1, SYNE2, NOP53, AOX1, ANKRD36B, MX1, RAP1GAP, TNFSF10, ERBB2, SPATA20, KDM3A, DUSP6, YBX3, HERC6, LIMCH1, ABCC3, CTSH, TWIST1, GPX3, TRAPPC6A, OPTN, SSR4, CYP3A5, ISG20,
NT5E, MGP, OGT, FBLN1, NDRG1, ITGB4, TSPAN31, FLRT3, IFI44, PRUNE2, BHLHE41, KRT23, KLHL24, MLPH, C14orf132, CCNG2, PTGER4, PHYH, DOK5, RSRP1, RNF128, MTMR11, EIF4A2, SMAD3, TMSB15A,
1060P11.3, PLCB1, CLIC5, FN1, WDR13, TRIB2, SNHG32, SAMD4A, MTSS1, PAPSS2, ABCG1, ADIRF, IRF9, GAS6, STXBP1, IFI27, PLK2, MGLL, RAB4A, BCL6, TACC2, CD24, DPYSL2, KRT7, WWTR1,
IFI44L, LGALS8, PLCB4, LAMC2, H2AC25, IFIT1, ID4, DDX3Y, THBS3, MX2, MYOF, IGFBP7, IRS2, CAST, WDTC1, ADGRG6, AMIGO2, SEMA3C, PLEKHA5, SEL1L3, MFAP5, ATP9A, SLC67A1, CYP4B1, IMPDH2,
SFTPC, RPS6KA2, CRIP1, NMRK1, MAFF, AHR, DOCK9, CD55, EDN1, SH3YL1, CXCR4, PTPRK, DKK3, DES, OAS1, ISG15, RPS4Y1, SPINT1, ANXA4, FXYD3, AHNAK2, JUP, ARHGAP29, SCAMP1, KLF6,
WDR45, TSPAN1, VAMP8, SLC25A6, QARS, LEPR, GPNMB, CCN2, EEF1A2, INAVA, TGM2, TACSTD2, POLD4, BACE2, LETMD1, PFKP, SLPI, GSN, IGBP1, ASAP2

Decreased expression (65):
- NTS (neurotensin)
- MYCBP (MYC binding protein)
- CDC42 (cell division cycle 42)
- CCNA2 (cyclin A2)
- FABP5 (fatty acid binding protein 5)
- LTF (lactotransferrin)
- DHCR7 (7-dehydrocholesterol reductase)
- OIP5 (Opa interacting protein 5)
- SCD (stearoyl-CoA desaturase)
- SKP2 (S-phase kinase associated protein 2)
- CXCL13 (C-X-C motif chemokine ligand 13)
- NEK2 (NIMA related kinase 2)
- PSPH (phosphoserine phosphatase)
- CDK1 (cyclin dependent kinase 1)
- SELL (selectin L)
- NAT1 (N-acetyltransferase 1)
- YKT6 (YKT6 vesicular SNARE protein)
- RFC3 (replication factor C subunit 3)
- SUV39H1 (SUV39H1 histone lysine methyltransferase)
- MCM10 (minichromosome maintenance 10 replication initiation factor)
- CDC20 (cell division cycle 20)
- CDKN3 (cyclin dependent kinase inhibitor 3)
- SORD (sorbitol dehydrogenase)
- SLC16A1 (solute carrier family 16 member 1)
- GINS1 (GINS complex subunit 1)
- IL1R2 (interleukin 1 receptor type 2)
- SLC7A5 (solute carrier family 7 member 5)
- BIRC5 (baculoviral IAP repeat containing 5)
- PLK1 (polo like kinase 1)
- GINS2 (GINS complex subunit 2)
- DBF4 (DBF4-CDC7 kinase regulatory subunit)
- CDC6 (cell division cycle 6)
- UBE2S (ubiquitin conjugating enzyme E2 S)
- AURKA (aurora kinase A)
- TUBG1 (tubulin gamma 1)
- MCAM (melanoma cell adhesion molecule)
- SUB1 (SUB1 regulator of transcription)
- LMNB2 (lamin B2)
- CCDC86 (coiled-coil domain containing 86)
- FEN1 (flap structure-specific endonuclease 1)
- FOXM1 (forkhead box M1)
- PSAT1 (phosphoserine aminotransferase 1)
- CHEK2 (checkpoint kinase 2)
- CKS2 (CDC28 protein kinase regulatory subunit 2)
- PHGDH (phosphoglycerate dehydrogenase)
- GLIPR1 (GLI pathogenesis related 1)
- PITX1 (paired like homeodomain 1)
- MELK (maternal embryonic leucine zipper kinase)
- TK1 (thymidine kinase 1)
- NUP98 (nucleoporin 98 and 96 precursor)
- TMEM158 (transmembrane protein 158)
- HMGCS1 (3-hydroxy-3-methylglutaryl-CoA synthase 1)
- CEACAM5 (CEA cell adhesion molecule 5)
- ZDHHC6 (zDHHC palmitoyltransferase 6)
- RAB5IF (RAB5 interacting factor)
- COTL1 (coactosin like F-actin binding protein 1)
- PPIF (peptidylprolyl isomerase F)
- RAD23B (RAD23 nucleotide excision repair protein B)
- CBX1 (chromobox 1)
- DTL (denticleless E3 ubiquitin protein ligase adapter)
- ASF1B (anti-silencing function 1B histone chaperone)
- SRM (spermidine synthase)
- POLE2 (DNA polymerase epsilon 2, accessory subunit)
- MYBL2 (MYB proto-oncogene like 2)
- INSIG1 (insulin induced gene 1)
